Set: BRD-K47482563
Species: Homo sapiens
Database: Harmonizome dataset LINCS L1000 CMAP Chemical Perturbation Consensus Signatures
Set type: small molecule perturbation
Association: gene-small molecule associations by differential expression of gene following small molecule perturbation
Measurement: gene expression by L1000 assay

Increased expression (308):
FBXO22, GRIK4, GPRC5C, GNRH1, SOCS7, CEP85, IBSP, FYCO1, RPL32, WRN, CT62, DVL3, BRINP3, MARCHF6, PSME4, IL10, IFI35, HEXA-AS1, CDKN2B, MBL1P, AOPEP, ASXL1, ECH1, MON1B, MYH6,
EEF1A2, IL2, MYCT1, USP19, IL21R, WIF1, GID4, NKX3-1, TBC1D8, RWDD2A, ZNF79, GGPS1, ZNF232, MTNR1A, DUSP2, GUCY1A2, OR3A1, HOXC13, EDIL3, MAST4, NEDD9, IL17RC, MAVS, LDHAL6B, TCP11L1,
PCDHA5, IFI44, DEDD, MYO1D, BRDT, PDGFB, MAP3K3, HMBOX1, SLC25A31, TULP1, ASCC3, ARID4B, MYLK3, OTUD7B, IZUMO4, GSDMD, CDX2, MCUR1, GCAT, POU3F1, MTOR, FAM110D, IQSEC1, PAGE1, IFNA2,
EIF5B, BMP1, OSR2, RPL3L, MAPK4, REPS2, MINDY2, ELN, TEX14, UCN, FBXW2, HMGN5, VKORC1, SEC14L4, PDZD7, LINC02249, ITSN1, SFXN3, VSX1, ATXN2L, FBXL18, CLPB, NAA10, CHD1, ATP6AP1,
ARHGEF3, ST6GALNAC4, CD3G, ABCD1, TMC7, DHFRP3, TM7SF2, ZNF304, CCNT1, ZZEF1, MYO9B, PIGT, BRAP, BBS7, BACE2, CTSZ, CCDC106, LRAT, MTRF1L, LTA, GPR135, FER, TAPBP, COL2A1, DNPEP,
CADM4, PNLIPRP2, CYB5R1, OR7E14P, TMPRSS2, NDUFAF5, DAG1, CYTH2, DGKE, AGMAT, VAMP5, TACO1, SMAD6, HIF1AN, FOXD2, DDN, TFPT, GMDS, TNP1, RPS10, RPL23A, ULK1, SREBF1, METTL16, SYT1,
ZNF37BP, PTPN21, FLAD1, POM121, ZNF197, HABP4, TAF6L, AICDA, ATF4, SLC66A3, BBLN, NUCB1, GRN, PLXNA3, PSORS1C1, KLHL1, SAP30L, ATF7IP2, CRYBG3, IRF3, ST8SIA2, TRIM28, PTPRA, LUC7L3, SRR,
MFGE8, PCYT1A, LSS, FAF2, COL4A2, SCNN1D, CDR1, QSER1, CHPF, NAALAD2, PITPNA, OPA3, HOXC4, LRRFIP2, DDA1, CHST7, ASCC2, PPIP5K1, FBXO24, TNFRSF9, AKAP8L, RABAC1, SPACA1, SURF2, CCDC88C,
DNASE1, HTRA2, TPSD1, DDX52, MATN4, BCAP31, ACOXL, QPCTL, PRKCA, TNFAIP3, ANKZF1, SCAPER, RPS23, ARSA, ATP9A, CENPO, LZTS1, PIN1P1, NBR1, BFSP1, CTNS, SPTBN4, IL32, MXD4, SSUH2,
HNF4G, NKX2-5, TCF15, ANKRD36BP2, ATG4A, CA5BP1, DOCK4, TSSK2, MATN1, ZNF668, TLE3, TBC1D17, ACOT8, IRX5, ATG9A, ZRSR2, PNPO, PEX5, HHLA2, HLA-G, FOXN3, DRD2, SERINC3, H2BC13, BOK,
PDCD4, TMUB2, EPAS1, RXFP3, ARMH3, SMIM2, ANKRD40, IL22RA1, ACADL, EFEMP1, PDGFA, CALM3, LAGE3, IRGQ, GPR137B, RPL7A, LMO1, UBE3B, ADAM2, DDX41, PLEKHH3, NELL2, CETN3, DRD4, MARCHF2,
AKAP13, EXOC6B, CCAR2, ERCC2, BCL2L1, SSTR5, ABHD4, TRIM24, PWWP3A, PPFIA3, ATP1A3, EGR1, PSEN2, NGF, DSE, PDK3, RPIA, PURG, DVL2, MN1, HNRNPAB, POLR3G, VCX2, PRMT7, MAPRE3,
HERC1, ARHGAP28, SHOX, TMEM160, PGK2, IGSF3, IFI30, MMRN1

Decreased expression (291):
IFNA4, MSRA, ADGRA3, ENOSF1, ZNF507, ZNF835, LGALS13, IFNA10, DENND2D, MEFV, TOP2A, RPL38, EIPR1, GFRA4, AK5, IFNB1, MOGAT2, TTC22, ATG10, PTPN12, SCD5, PIK3CG, CST7, MNDA, RPS25,
WDR45B, SLC22A6, KRTAP5-8, FRAS1, PRY, CLEC4E, EOLA2-DT, FARP1, CD33, DPAGT1, RNF138, LRRN2, TMEM248, TMEM50A, CNR2, SRI, CYP4F3, TPM1, RRM1, KRT10, ADRA1D, RPS11, H2AX, MRAP, VDAC1,
MARCHF1, CA14, GABRA1, IFNA7, EEF1A1, CFL1, TAAR2, ZNF154, NCAN, SH3GL2, IKZF3, RPS17, BHMT2, CADPS2, ZER1, OPHN1, TYMS, BBOX1, KLF2, SYPL1, DRC4, FAM149A, ZNF43, SERPINB10, CA1,
ADGRL2, DCK, TGIF1, SLC5A4, EIF3H, CPN1, C3AR1, VPS9D1, RFPL3, DNAH2, FCAR, SNRPD1, ACVR2B-AS1, RBBP8, SYF2, RPRD1A, GPX2, ERLIN2, DLG2, KRTAP9-9, SLC25A24, GMCL1, YES1, PCDH17, PRRG4,
TCERG1, DYNC1I2, ZNF253, KRT32, AZF1, CDKN1B, SLC45A2, OLA1, NETO2, PCLAF, SLBP, TESMIN, CCDC30, NELFCD, MAGEH1, MELK, MCFD2, EDEM2, SDHD, HSPA2, TASL, LMO2, CLCA4, USP14, ZNF74,
SERPINB2, PRTN3, GNG5, LRRC8D, TMEM11, SLC35D2, ATP8B4, CTSG, DPYS, ABCE1, SLCO2B1, RALB, EPCAM, DCHS2, ZC3H15, BCL11A, MC5R, KCNJ10, GNAI3, CFAP70, OR7A5, ZNF816, ZNF280A, FGF23, OR2B6,
THBD, OLIG2, FOXN2, ADCYAP1, AFG3L2, JUN, CCDC177, TMX1, MYO16, CCND1, DDX3Y, EIF3E, CPNE1, VTI1B, METTL8, MAGEF1, GLS2, ASPH, CXCR6, MFSD1, SLC17A6, METTL9, GTF2A2, EIF3M, HAO2,
HHEX, MPO, SLC5A7, LAD1, DTNB, RMI1, KIF25, PLSCR4, KDM5D, CACNG3, WEE1, KCTD20, CCDC91, SAMSN1, PAX4, SCFD1, CADM3, ZC3H7B, ATM, SLC20A2, SERPINB1, KIR2DL1, TASOR2, CUL5, PTPRN2,
ITIH4, RSL1D1, CAPN3, SPATS2L, KLK6, DUS4L, SOCS6, PSMA7, GDF9, FOXN3-AS2, ATXN8OS, COPS6, TEX10, ELAVL4, DHFR, KBTBD11, MGAT2, ZFR, TREM2, CACNB2, PTAFR, MPHOSPH6, TRMT13, KCNC3, DGKG,
GABBR2, RASGRP2, EGLN1, TCTN2, TMPRSS11E, ARPC1A, FLRT1, PPP2R3A, AKAP5, DPP6, FXYD6, SCUBE3, NPHS2, NMBR, IFNA21, LDB2, ANKRD34C, HOXB2, DARS1, ATP5MG, TAS2R14, PCSK2, TACSTD2, GCLC, B3GAT1,
TDRD12, SFRP1, TUBB6, NR0B1, SLC12A3, CRYZ, KRIT1, VAPA, ADSS2, MCM4, TSPAN32, IFNA17, CHST4, ASNSD1, GNB5, LDHB, RRH, CAPZA2, UBA5, SMCHD1, SLC2A9, GDF10, TSPOAP1, NME1, LMTK2,
NTS, FAM66D, CYLC1, ADARB2, ZBTB16, GABRB1, ELOVL1, GSTCD, PLPPR1, ATP1B1, FAM107A, P2RY13, LAIR1, GJA1, NDUFC1, CBLN1
